# benzonatate

Organism: Homo sapiens
Source: DSigDB
Evidence: expression signature from Connectivity Map microarrays

Down in HL60 cells (2):
SLC6A10P, SLC6A8
